Gene set: LJP005 MDAMB231 24H-CGP-60474-0.37
Species: Homo sapiens
Database: Enrichr library LINCS L1000 Chem Pert
Set type: genes differentially expressed after treatment with a drug or compound
Resource: https://clue.io/

Up-regulated or higher (86):
ABCG1, ADAMTS1, ADH1B, ADIRF, ALDH5A1, AQP1, ATF3, BHLHE40, BICD1, BLNK, C1QB, CADM1, CBS, CCL5, CLIC2, COL11A1, COL6A3, COXFA4L2, CPE, CREBL2, CSTA, CTTN, CXADR, CYFIP2, DPYSL3,
EGR1, EIF5A, EPCAM, ERBB4, F8, FAM107A, FAM117A, FHL1, FOLR1, FOS, FOSB, GADD45B, GALNT12, GPC1, HEY1, HLA-DQA1, HMGN5, IER3, IL7R, ITM2C, KCNMA1, LAMP3, LOC728855, LRRC17, MAGEA3,
MAGEA6, MFAP5, MYC, NPR3, PAN2, PCK1, PLPPR4, PLVAP, PPFIBP1, PROS1, PRSS21, PTGS1, RARRES2, RBP1, RGS1, RGS10, ROBO1, SFRP4, SH3BGRL, SLC38A1, SLC39A8, SLC6A8, SNX10, SORL1, SPON1,
SULF1, TFPI, THBS2, THY1, TMPRSS3, TPP1, TTC3, TUSC3, TWIST1, WT1, XIST

Down-regulated or lower (44):
- SPRY2 (sprouty RTK signaling antagonist 2)
- MAP4K4 (mitogen-activated protein kinase kinase kinase kinase 4)
- MCM3 (minichromosome maintenance complex component 3)
- KIFBP (kinesin family binding protein)
- SLC16A3 (solute carrier family 16 member 3)
- TCN1 (transcobalamin 1)
- UBE2C (ubiquitin conjugating enzyme E2 C)
- CLTA (clathrin light chain A)
- AURKA (aurora kinase A)
- TUBB4B (tubulin beta 4B class IVb)
- OGFRL1 (opioid growth factor receptor like 1)
- CTBP2 (C-terminal binding protein 2)
- SVIL (supervillin)
- AKR1B10 (aldo-keto reductase family 1 member B10)
- TRAPPC3 (trafficking protein particle complex subunit 3)
- PCNA (proliferating cell nuclear antigen)
- JPT1 (Jupiter microtubule associated homolog 1)
- NUP85 (nucleoporin 85)
- ATP1B1 (ATPase Na+/K+ transporting subunit beta 1)
- MELK (maternal embryonic leucine zipper kinase)
- PTP4A1 (protein tyrosine phosphatase 4A1)
- GNE (glucosamine (UDP-N-acetyl)-2-epimerase/N-acetylmannosamine kinase)
- CDCA4 (cell division cycle associated 4)
- CDC20 (cell division cycle 20)
- LTF (lactotransferrin)
- TXLNA (taxilin alpha)
- CDC25A (cell division cycle 25A)
- MYBPC1 (myosin binding protein C1)
- DKK1 (dickkopf Wnt signaling pathway inhibitor 1)
- PNP (purine nucleoside phosphorylase)
- IRS2 (insulin receptor substrate 2)
- EIF4E (eukaryotic translation initiation factor 4E)
- ALDH1A1 (aldehyde dehydrogenase 1 family member A1)
- DDX39A (DExD-box helicase 39A)
- TM4SF1 (transmembrane 4 L six family member 1)
- TUBA4A (tubulin alpha 4a)
- RNPS1 (RNA binding protein with serine rich domain 1)
- JMJD6 (jumonji domain containing 6, arginine demethylase and lysine hydroxylase)
- TPX2 (TPX2 microtubule nucleation factor)
- CSE1L (chromosome segregation 1 like)
- TLE1 (TLE family member 1, transcriptional corepressor)
- NET1 (neuroepithelial cell transforming 1)
- UBE2S (ubiquitin conjugating enzyme E2 S)
- TRAM2 (translocation associated membrane protein 2)
